Organism: Mus musculus
Source: Enrichr library RNAseq Automatic GEO Signatures Mouse
Set type: genes differentially expressed between conditions of a GEO RNA-seq study

Up-regulated or higher (250):
Stk35, Cngb1, Frmpd1, Hnrnpl, Sntb2, Fhod3, Upk3b, Prom1, Cacnb2, Rom1, Aqp1, Timm44, Hdc, Gucy2e, Dhrs3, Ttc8, Rdh8, Trafd1, Tnfaip3, Dleu7, Bbs5, Glb1l2, Unc119, Ankrd33b, Fhip1a,
Ybx1, Ammecr1, Arl13b, Slc16a1, Gpr152, Lbhd1, Bbs9, Shisa2, Rangrf, Plpp2, Ypel2, Cilk1, Ptpn21, Adipor1, Arl3, Cdan1, Pde6g, Nfatc2ip, Gm14494, Tdrd7, Mpp4, Alpl, Crx, Dpf3, Slc6a6,
Elovl4, Smug1, Glb1l3, Ppp2r2b, Impg1, Lmnb1, Bco2, Herc3, Heatr5a, Rrp1b, Rbm7, Uckl1, Lrit2, Ppp3cc, Pdia5, Ipmk, Rp1l1, Traf3ip3, Saxo6, Mtfr1, Gnat1, Fam53b, Guca1a, Paqr4, Fabp12,
Pla2g7, Rdh12, Arl4d, Cdr2, Wdr17, Pdc, Agpat3, Plagl2, Ebpl, Ext1, Macir, Fnip2, Nxnl1, Map4k3, Sec14l2, Jag1, Faim, Gucd1, Kif21b, Mrpl49, Rabgef1, Gucy2f, Katnip, Nxnl2, Thoc5,
Ppef2, Slc25a35, Mta2, Rho, Ano2, Rcvrn, Kdm3b, Ppm1n, Rims2, Plekha2, Kcnb1, Pex5l, Slc16a6, Rp1, Nfya, Col4a3, Pin4-ps, Bbs2, Ndrg1, Pacsin2, Ttc39c, Cep164, Styx-ps, Mak, Usp6nl,
Med13l, Ppara, A930004D18Rik, Tigar, Fam161a, Rgs9bp, Prph2, Nrl, Abca13, Zfp444, Tnfsf12, Rgs9, Kpna2, Vopp1, Tet3, Ybx3, Epb41, Cdhr1, Gpsm2, Gramd2a, Lyar, Pfkfb2, Guca1b, Nim1k, Chst3,
Reep6, Usp12, Slc4a7, Cplx4, Nt5e, Fam107b, Sec22a, Plekha8, Lrrc46, Fam3c, Pitpnm3, Nucb2, Ush2a, Usp49, Ikzf2, Rnf123, Gm7546, Pde6b, Rpe65, Zan, Rs1, Peli3, Mpped2, Prkab1, Arg2,
Abca4, Fscn2, Vtn, Tma7, Frmpd2, Arid3b, Plekhf2, Tmem138, Epb41l2, Cnga1, Mef2c, Cds1, Icmt, Osbp2, Pcmtd2, Polg2, Ndrg3, Tfrc, Sh2d1a, Scn4a, Pde6d, H1f2, Slc24a1, Ankrd33, Kcnv2,
Asrgl1, Lrit3, 1700030J22Rik, Stx3, Pdzph1, Chsy1, Egflam, Nrf1, Ccn4, Klhl3, Cabp4, Arhgap24, Ccdc24, Tlcd5, Klhl18, Enox1, Prcd, Fbxl5, A930003A15Rik, Rpgrip1, Pnpla3, Insm1, Gngt1, Nr2e3, Ap2a2,
Dyrk2, Tub, Dohh, Grtp1, Grk1, Taok3, Tbc1d8, Bbs7, Pip4k2c, Esrrb, Wdr31, Spring1, Pde6a, Gnb1, Coxfa4, Hmgb2, Optn, Kcnj14, Fam149a, Slc25a33, Tube1, Tspan5, Sntg2, Tmem218, Ccdc126

Down-regulated or lower (250):
Casp1, Sting1, H2-Q6, Vcam1, C1qc, Gm10600, Tent5c, Tent5b, Cp, Ifi204, Jak3, Serpine2, H2-M3, Tnfrsf21, Cd44, Nav1, Ms4a6c, Nckap1l, Trim30d, Slc7a2, Gatm, Reln, P2ry13, Vwa5a, Fam167a,
Mki67, Cd53, C1qb, Ccl9, Gm13301, Chrnb4, Gusb, Trim30a, Cfi, GM21967, Slc1a3, Gm7694, Tyrobp, Serping1, Glo1-ps, Ptpn6, C3, Plp2, Gm8815, Cebpa, Folr1, Ccl21d, Ugt1a6a, Capg, Timp1,
Aldh1a1, Lrrc2, Crym, Lrrc66, Clrn1, Flna, Ccdc194, Rab31, Capn3, Gstm1, Cd180, H2-Ea, Csf1, Enpp6, Slc43a3, Parp14, Psmb8, H2-Eb1, Kdr, Fmod, Igsf10, Tpm3, Tgm2, Cryab, Lcp1,
Gpx8, Timp2, Prdx6, Tmem176b, Sulf1, Mpeg1, Bst2, Csf1r, Ifitm3, H2-Aa, Ly6e, Tcirg1, Htra1, H2-Q4, Gbp2, Adcy7, Lyn, Myb, Col4a6, GM28046, Icam1, Slc16a2, Fgf2, Mgst1, Ctsh,
Gsta4, Olfml3, Abca9, S100a10, BC026585, Trim72, Aldh1l1, Cx3cr1, Dock2, Cyp4f14, Clu, Hexb, Ifi30, Slamf9, Cd9, Fkbp9, Cst7, Itga9, Ly9, Syt15, Litaf, Gfap, Fcer1g, Fat1, Fn1,
Fcgr3, Pld4, S100a11, Cdh13, Slit3, Cd63, Rassf4, Tlr13, Calca, Siglec1, Ptgfr, Csf3r, Zc3hav1, Bcl3, Adgre1, Ntn4, S1pr3, Kremen1, Aif1, B2m, Sorl1, Myof, Cxcl10, Ephx1, Slc44a2,
Ctss, Cfb, Ly86, Tnxb, Pdpn, Endou, Ncf1, Gna14, Chi3l1, Myo1f, Ikzf1, Nupr1, Togaram2, Prss35, C4b, Cybb, Efemp1, H2-K1, Plscr2, Serpina3n, Stat3, Hck, Msn, Rbm17, Cav1,
Ifit1, Slc29a3, A2m, Ctsc, Parvg, Tlr1, F11r, Bmp1, Laptm5, Tor3a, Tlr2, Tph2, Clec7a, Tmem176a, Plin4, S100a4, Prelp, C1ra, Anxa5, Itgax, Lcn2, Pik3cg, Aox1, Cyp2j6, Itgam,
Ahnak2, Steap4, H2-Q5, H2-Ab1, Ccl28, Tmem132b, Gm5859, Pbxip1, Cntf, Cd52, Shisa5, Gbp9, Arr3, Clca1, Parp3, Rab7b, Apobec1, Fcrl2, Vat1l, Ube2l6, H2-D1, Pcolce, C1rl, Zcchc24, Rnase4,
Oasl2, Gpc3, Ankrd6, Il13ra1, Tmbim1, Ighm, Bcl2a1b, Myo5b, Cd68, Ddx60, Rac2, Trf, Vav1, Anxa1, Cd33, Axl, Rps18-ps6, S100a6, Fads3, P2ry6, Osmr, Ms4a6d, Tcstv1a, Hmga1b, Chrdl1

Gene set: Degeneration Tead Reactive Müller GSE94534 1
Study: GSE94534
